# CPC004 VCAP 24H-penicillin g potassium-10.0

Organism: Homo sapiens
Source: Enrichr library LINCS L1000 Chem Pert
Set type: genes differentially expressed after treatment with a drug or compound
Resource: https://clue.io/

Up-regulated or higher (15):
ARHGDIA, ATP2B4, AURKA, CCDC144A, CHCHD7, CLCNKB, CTRB2, EHBP1, EIF2B3, LDHC, NR0B1, PKIG, PLS1, PPP2R5D, ZKSCAN5

Down-regulated or lower (7):
- LHX1 (LIM homeobox 1)
- YJU2 (YJU2 splicing factor homolog)
- OPLAH (5-oxoprolinase, ATP-hydrolysing)
- DUSP4 (dual specificity phosphatase 4)
- ATP2B2 (ATPase plasma membrane Ca2+ transporting 2)
- DLG1 (discs large MAGUK scaffold protein 1)
- PHGDH (phosphoglycerate dehydrogenase)
